Meloxicam
Homo sapiens, Enrichr library LINCS L1000 Chem Pert Consensus Sigs

Set type: genes differentially expressed after treatment with a drug or compound
Resource: https://maayanlab.cloud/sigcom-lincs/#/Download

Up-regulated or higher (247):
CAMK1, CA2, SLCO4A1, ARHGAP32, TUBA3D, ADM, EIF1AX, SIRT3, LCP1, IVNS1ABP, DENND1B, SNX13, GTSE1, TGFB1I1, MN1, RPP38, MEIS2, DCSTAMP, KIF20A, SAMSN1, CAMSAP2, DLGAP5, CHI3L1, NOL3, PCNA,
ADH1C, ORC1, SLC1A3, PON3, RFC3, RHOBTB3, ALPL, TOP2A, ADGRE2, LPL, FAM13A, HOMER2, RANBP1, SKP2, PTPRC, FEN1, HNRNPH3, RRM2, SLC27A3, DHRS3, HAT1, PLIN1, SLC4A4, GNMT, TFRC,
LRIG1, PLOD2, CASD1, FZD5, TRAF5, AKR7A2, SRC, GUCY1A1, PCLAF, ZNF395, UCP2, KIF4A, CTSZ, IPO9, RNASE1, CCNE2, UCK2, CD1B, HMGB2, MB, F3, PRDX4, ARNT2, MMP9, HILPDA,
FKBP14, CRKL, POLD1, CCL8, TCL1A, FOXF2, ACTB, ADCY1, IPO13, ADIPOQ, SUPT16H, AURKB, SCGB2A1, VEGFA, TESK1, FOXM1, CDCA4, CNPY3, FIS1, PIK3CA, ARMCX2, JMJD6, ALOX5, ZFHX4, RTN2,
NRP1, DSE, MAP3K5, LYN, SHOX2, GPR88, HNMT, LXN, DNM1L, NVL, TPX2, PCOLCE, MEST, MTRR, IDO1, TAGLN2, FBLN1, PIMREG, TMEM176B, PAFAH1B1, NPRL2, MCM3, TIMM8B, MCM10, CCNF,
DNAAF5, DNMT1, CD209, CXCL14, GUSB, CD40, PPP1R1A, DNPH1, CA9, PDE4DIP, PPP1R3C, RAB20, ATP2A3, UBE2C, CCNA2, ANPEP, TMEM131, ADH5, FZD2, EIF2S3, SLC29A1, PSMC3, DLX2, POGK, DERA,
PPFIBP2, DICER1, ZBED5, NES, ECM2, PDGFD, HSPA8, MBOAT7, NUP155, CREB1, NUSAP1, ERAP1, DSCC1, CDK1, RPL10, RIN2, FAP, TGFB1, ZWINT, ZNF586, PLXNB2, PLEKHA5, POLE2, JCHAIN, AZGP1,
PLCXD1, TMEM158, TNNT1, PEX11A, SRD5A1, RXRA, CCNB1, EFEMP1, PBX3, PDZD2, CELSR1, CYP2J2, TNS3, C1QA, SLC43A3, SNAI2, LOX, AUTS2, KLF13, FOXF1, TK1, CD14, NCAPD3, TENT4A, TFR2,
NEK2, SLC20A1, SLBP, NR3C1, TYMS, ARHGEF7, MAGEA3, MTHFD1, C2CD5, CALD1, PHKA2, ATAD2, CCDC86, MRTO4, RRM1, INSM1, ANKMY2, TYROBP, INHBB, SDC1, MME, MIOS, AIDA, SPRY2, MCM6,
HLA-DQA1, HPGD, STEAP3, NNMT, ANXA4, FSD1, MAP7, SUV39H1, ACAA2, HOXB2, ERBIN, TGFBI, GLUL, MCM5, PAX6, SLC16A1, IFNAR1, SMC1A, PLA2G4A, PUDP, ASPH, PDGFC

Down-regulated or lower (248):
PAK1, SLC24A3, TNFAIP3, ABCC5, SERPINA3, GPX3, KLF4, RNF167, MMP7, AKR1C3, ATXN1, NEFM, NTS, WIF1, KLHL24, ATP6V0E1, RAD23B, TGFBR2, CST3, HTATIP2, FGFR1, FBXO11, ANXA6, UQCRB, MAP1LC3B,
SPRR1B, GULP1, COX4I1, TNS1, CPVL, LY6D, GOT1, ACTA2, RBP1, FOSB, SERPINB1, PLLP, FGF13, ANO10, CCL21, LMCD1, PTX3, PRKCZ, CRYAB, ARHGAP6, CD6, ESR1, KCNJ16, MAN1A1, ARHGEF3,
SULT1A1, VSNL1, PROM1, ATP6V1G1, MT2A, CLDN10, MT1HL1, CPT1A, AKR1C1, DLST, RHCG, ADRB2, JUND, GSTA4, RIPOR2, ARHGAP29, ZNF185, SPINT2, CES1, MAL, PCSK1N, KRT17, RASGRP1, PEG10, CLU,
ITM2A, NPC2, U2AF1, RMND1, MAX, MICALL1, PFKL, BEX1, LCN2, EEIG1, COX7A1, IGFBP2, COL14A1, SNAP25, PEG3, GLDC, SPARCL1, LTA4H, KRT6A, HSPB8, MT1H, PCP4, PELI2, MPO, AOX1,
AGTPBP1, ACAT2, RDH11, CAMLG, ALDH3A1, SPARC, UQCRH, PI3, C7, CXCL12, MT1F, NFIB, AGR2, CCN1, INPP4B, DCPH1, WT1, MT1X, GOLGA8A, SPOCK2, NUPR1, CSTA, CLEC11A, JAM2, CLDN1,
PLPP1, CTSH, METRN, OLFM1, DEFB1, TCN1, GPM6B, IL6R, TSPYL5, AOPEP, PTGDS, IGFBP5, SLC6A14, CSTB, CCL19, PLAC8, DNAJC12, SPINK2, CXCL8, GRN, VAT1, MT1E, FBLN5, LMO4, KRT16,
PRPF4, S100A7, WDTC1, SYT1, ID4, FABP4, IFI27, EMX2, GABARAPL1, XPO7, MT1G, PTH2R, STAR, ISCU, CXCL6, UGCG, RASA4, NFAT5, PLA1A, GNAQ, HOPX, GPC3, XYLT1, AKR1B10, SNAPC1,
DCTN2, ERG, LBH, TBC1D4, COL9A3, DSG3, FGF9, KRT5, EPCAM, CEACAM6, ADGRG2, DNAJB2, TRAT1, AQP1, CX3CL1, CD55, HBB, COL15A1, TEX10, SERPINA5, ABLIM1, CYBA, KRT14, RRAGD, MSLN,
FADS2, S100P, RNF103, TUFT1, TSPAN7, TGM1, CDKN1A, ATP1B3, KRT6B, MGP, ACKR1, NAP1L2, DHRS2, TENT5A, CRISP3, ALDH1A1, IL13RA2, DLK1, PVALB, AZU1, ARL8B, CHRDL1, HMOX1, TAC1, TFPI,
NSDHL, IGFBP4, CCL20, MAST4, MYLK, COX6B1, QPCT, MAGED1, CXCL1, TM4SF1, CLDN5, KRT15, MYH11, KAZN, FGG, NHERF1, ATP1A1, CXADR, RELN, SFRP1, COL2A1, SPRR2B, UCHL1
